# CPC018 MCF7 6H-zk 93423-10.0

Organism: Homo sapiens
Source: Enrichr library LINCS L1000 Chem Pert
Set type: genes differentially expressed after treatment with a drug or compound
Resource: https://clue.io/

Up-regulated or higher (78):
AAK1, ABHD5, ADCY2, ADCYAP1, ADH5, ADM, ADRA1A, AGO2, AOAH, APEH, ARFRP1, ARID5A, ARID5B, ARPC2, ASAH1, ASB4, ASRGL1, ATP2B1, AURKA, BAHCC1, BAZ2A, BBS4, BCKDHB, BGN, BHMT2,
BLOC1S1, CACNG5, CFH, CIB2, COQ8A, CPNE3, CPNE6, CPSF7, CRTC3, CRY2, CTRB2, DCUN1D4, DDX60, DLGAP4, DNTTIP2, DPM2, DPT, DTL, EIF4B, ERAP1, ESR1, FBXL6, FBXO9, FOXG1, FUBP1,
GRN, GTF2H2B, GTPBP8, GYS1, HESX1, HOXB9, IL16, ITGA5, ITGA6, KCNK5, KIAA0485, KRT31, LMO4, LOX, MTF2, MVP, NR0B1, NR0B2, OLFML2B, PODNL1, PRY, RECK, RHOV, SLC27A3, TACC2,
TIPARP, TRIB3, TRPM3

Down-regulated or lower (41):
- ANK1 (ankyrin 1)
- CD24 (CD24 molecule)
- CDC14A (cell division cycle 14A)
- NRTN (neurturin)
- DYNLL1 (dynein light chain LC8-type 1)
- BEX4 (brain expressed X-linked 4)
- IRS4 (insulin receptor substrate 4)
- EED (embryonic ectoderm development)
- CALU (calumenin)
- ASF1B (anti-silencing function 1B histone chaperone)
- JUN (Jun proto-oncogene, AP-1 transcription factor subunit)
- NR2E3 (nuclear receptor subfamily 2 group E member 3)
- PREPL (prolyl endopeptidase like)
- NTRK2 (neurotrophic receptor tyrosine kinase 2)
- PTPRJ (protein tyrosine phosphatase receptor type J)
- HMOX1 (heme oxygenase 1)
- LILRB3 (leukocyte immunoglobulin like receptor B3)
- KDM3A (lysine demethylase 3A)
- COPS7B (COP9 signalosome subunit 7B)
- CLINT1 (clathrin interactor 1)
- FKBP4 (FKBP prolyl isomerase 4)
- ETS1 (ETS proto-oncogene 1, transcription factor)
- PTGDR (prostaglandin D2 receptor)
- MCTP1 (multiple C2 and transmembrane domain containing 1)
- NRCAM (neuronal cell adhesion molecule)
- MTA1 (metastasis associated 1)
- ATP1B1 (ATPase Na+/K+ transporting subunit beta 1)
- PCLAF (PCNA clamp associated factor)
- AREG (amphiregulin)
- LPGAT1 (lysophosphatidylglycerol acyltransferase 1)
- COPS8 (COP9 signalosome subunit 8)
- NOX4 (NADPH oxidase 4)
- IGFBP1 (insulin like growth factor binding protein 1)
- YME1L1 (YME1 like 1 ATPase)
- HFE (homeostatic iron regulator)
- RBKS (ribokinase)
- IFNA14 (interferon alpha 14)
- DIPK1A (divergent protein kinase domain 1A)
- DNAJC6 (DnaJ heat shock protein family (Hsp40) member C6)
- TCF12 (transcription factor 12)
- TAPBPL (TAP binding protein like)
